# CRCGN010_HEPG2_24H:L03

Organism: Homo sapiens
Source: Harmonizome dataset Carcinogenome Chemical Perturbation Carcinogenicity Signatures
Set type: small molecule perturbation
Association: gene-small molecule perturbation associations by differential expression of gene following small molecule perturbation
Measurement: gene expression by L1000 assay

edaravone 10.05 um perturbation at 24 h in HEPG2 (Carcinogenome)

Increased expression (1000):
DHX29, TBC1D10C, SNAP25, RRAGA, MSRA, CBR1, CEBPZ, SYNGR3, NMU, CCL2, MMP2, KIFBP, E2F2, PLP2, MEST, ABHD6, TREM1, CXCL2, TIAM1, CBR3, AGL, EPHA3, COL4A1, INPP4B, TATDN2,
MAPKAPK5, PIK3R3, TGFB3, PRAF2, ETS1, ST3GAL5, LRRN3, PRKX, BCL7B, MUC1, RND2, CSK, P4HA2, CYCS, PRKAG2, CLEC2D, MKRN3, ATP6V1G2, ADRA2C, TANC2, TFAP2A, SOX2, MAP9, P4HTM, CDPF1,
IKZF3, ELAVL2, DNMT3A, STK10, DCX, UBQLN2, ITM2A, VPS28, RNLS, MFNG, KRT83, AFF3, NANOS3, KCND1, TBPL1, CAV3, ZNF286A, GPER1, TBP, CRYGB, SLC52A1, FAM107A, BICDL1, LOC107985101, DDR1,
VN1R1, SLC5A5, GUCA1B, PAPPA, MNMIP1, TAC4, GLI3, NDST4, VGLL4, BCL2, KRT75, BRINP1, GATA3, PPM1E, PAX8, MAMLD1, THSD7A, MYOD1, OR1A1, NTSR2, LILRA4, PLA2G3, TRIL, ALDOC, CD226,
CCNO, S100A5, GML, CD6, SPON1, BFSP2, GPR18, RAC2, IKZF2, SFTPB, TFAP4, P2RX3, ASXL3, NCAN, ITGB8, P2RY10, GABRG3, VAX2, EDN1, STMN2, RFX4, PCDHA3, APLNR, SPTLC2, GFOD1,
REV3L, NID2, FGF23, NEUROD4, LRP2, C1QL1, HIGD1B, ADCYAP1, HTR3B, HTR1F, RAB40A, OR2H1, C2CD2L, RGCC, MED28, CCNA1, PDE7B, FZD7, STRADA, EYA1, MCM3, S100G, RRH, ACTL6B, NTRK3,
HOXD11, RASL12, ROS1, CDKL3, RFX3, IKBKE, EP400, PADI1, TAB2, TBX4, AGTR2, LPAR2, MAPK10, C2CD2, EFS, PRDM9, ALK, CNTN5, WNT16, CASS4, GPR75, TBX5, GRWD1, UBE2L6, CHODL,
ASIC1, ESD, PMCH, EZH2, HTR6, MYOZ3, FGF20, KCNN3, GPR45, TESK1, PIH1D1, AGBL2, PRAMEF12, ZNF460, PRAME, UTS2, BMP15, PNMA8A, LSAMP, EYA3, NENF, OR2B6, MATCAP2, CCDC7, IGFBP3,
GRIP2, ZIM2, ADRB3, TAAR5, ZCWPW1, PCDHA9, APH1B, NOTCH4, ZNF660-ZNF197, SLC20A2, PRAMEF26, SPACA1, ARHGAP24, QSER1, TNNC1, SF3B5, YBX2, EDA2R, PRAMEF13, TCEANC2, CD40LG, CRKL, CA3, NHLH2, FBXL7,
HCFC1, GRM6, POU3F2, MYG1, STUM, PCDH12, H2BC15, NDUFAF5, NEU2, CYP4F12, PDGFRB, METTL16, WNT3, CBX8, EPHA7, ZNF273, KIF5A, POU6F1, ZFP30, KCNA4, MAP7, HIF3A, ACTC1, DCHS2, RAD21L1,
CD5, NCBP2, NFIB, HOXC13, CTLA4, COL16A1, MROH9, GRIN2B, ZNF141, GPR85, CPLANE1, FCHO1, OLFML3, IL12A, ELAVL4, CFAP43, PREX2, GIMAP5, NNAT, SGCG, KAT6A, PEAK1, DDX51, NPHP1, EXOC6B,
NSG2, BMP5, VSTM4, CEND1, LMTK2, ZC3H13, HOXB2, SLC17A6, SAMD14, POU3F4, TRMT9B, BUB1B-PAK6, RIMS2, CD7, HSD17B14, COL4A2, GNG3, DPF3, MFAP4, GUCY2F, IL21, GPR15, SCN10A, MSI1, ADAMTS6,
ATP1A2, FHL5, COL5A3, RNF32, PAX1, CD248, CSAD, MAGEB3, F8A2, OVOL3, OTUD7B, TNFSF8, HTR1E, SP140, BNC1, LUZP2, ZNF507, CEP152, OR5I1, PTPRG, SH2D3C, FRAS1, GNAT3, MEOX1, PLK3,
SLC2A11, PRND, PLCL2, SPATA6L, GFM1, PHF14, NOS1AP, GNAI1, COL4A3, FBXL2, SLC5A12, TICAM1, OR2F2, ADRA1A, ZHX3, EHMT1, BICRA, TSPO2, TBX19, FURIN, FCMR, PRR3, LINS1, SMIM40, UST,
SIRPG, SLC22A5, CDH8, ARK2N, SLC25A30, DDX42, HID1, HSPB2, HPSE2, SIM1, CXCR5, GCNT4, LGI2, ZNF696, VWF, LDB3, TMPRSS5, MAGEB4, ZNF280B, MEP1B, GSTT4, NSD3, ZIC4, LNPEP, CHMP6,
SLC5A2, CCS, RBKS, CDK5R1, LGALS13, TMEM204, PMAIP1, MYH7B, PLPPR1, SYT1, EDNRA, COLEC10, DCAF13, PGLYRP4, ZNF510, CCDC30, IL1RAPL2, KCNE2, CDH20, FAT4, IFNA5, TAS2R7, NHLH1, PCDHGA3, TAS2R13,
NFATC4, TRH, FZD9, PLSCR3, TEX13A, NUP58, POU4F2, POM121, SLC22A2, MUC16, ACTA2, CDKL2, RANBP17, DYRK1B, PML, DYNLT1, PYCR3, MCOLN1, COL18A1, FLT1, HNF1B, KRT37, KIAA0408, CBFA2T2, ZNF250,
FGF9, CACNG4, ADAMTS13, ZNF613, FAM163A, ARMCX2, HBA1, HLCS, HSPB3, GRIK1, DNAJB5, GNAO1, ASIC4, KCNJ10, CCT8, SSBP2, KLHL41, B3GALT2, SCYL2, TRPC4, GNGT2, IFNA7, SP4, CHRNB3, SLC24A1,
CACNA2D1, TAS2R4, ZNF682, COL19A1, ZNF107, VPS39, FMO1, FAM13C, MAGIX, CYLC1, ZXDB, NNT, PCDH17, KCNJ14, B3GNT4, RAPGEF3, SPARC, KCNA10, EBF2, IL22, GPATCH2L, NPY4R2, SCN1A, SH3GL2, ZFY,
TG, NKX6-1, EMC10, BACE1, GRIA1, ADAM20, KCNAB3, TRHR, STOML1, PURG, TWSG1, MAGEL2, FAM76A, PRSS58, ZBTB35, NTM, CREBZF, CNOT4, CAMK4, PAX7, TLK2, KCND2, IRF5, TRHDE, WDR4,
CYP2A13, NCAM2, TP53AIP1, PARP11, LMO3, MOBP, OR2B2, DRP2, SPATA31C1, PZP, FGF5, MATN1, ZNF675, NPTXR, CPLX3, DLX6, ZNF277, MAP1LC3C, APBA2, CD37, MC5R, CD22, OR1A2, DGUOK, TNFRSF8,
STXBP1, ADCY1, CCR6, SLC9A3, HSD17B6, CACNB4, SEMA6B, SCRN1, PCOLCE, IFNA16, ZNF529, MGAT5, ZNF248, MYOZ1, NOX3, MAP6D1, ACOXL, BCL2L11, DNMT3L, CLUL1, SLC26A4, PLXDC1, SLC5A4, GP5, ELOVL2,
USP7, KRTAP5-3, OR3A3, MTERF3, DGKB, N4BP3, ADAM21, UCMA, PRKAA2, SCUBE2, ANP32D, NPFFR1, PAPPA2, KANSL3, CHRNA10, GRAMD2B, NLRP1, TRIM49B, OR7A10, MOG, OR2H2, PACRG, HOXD10, SLITRK2, GABRR2,
PRKG2, POM121L2, TCF12, PUM1, ZNF157, NEB, BRF2, CTR9, OR2J2, IFNA10, RBMX, KRTAP2-3, CSPG5, ZNF384, ST8SIA3, PLAAT1, SPATA31A3, IL19, KIF24, GRIK4, RRP8, AEBP1, TRPC6, ZNF440, SLC15A2,
PAMR1, FLRT1, MPL, CYFIP2, ANK1, CHRNA3, RARG, GPATCH8, ARMCX4, IL4, BRINP3, CTXND1, PIK3C2A, ZNF276, GYPC, DDX25, PATJ, XDH, BMP10, SCG3, TEX12, CALCRL, CALCB, PLEKHS1, ASPA,
PPP4R3B, DKK2, NFKBIA, GLDC, SCAF8, PACS1, TBX6, SIGLEC8, AGBL3, TSHR, DCPH1, CARD14, DNAH2, KCNQ3, NFKB1, MOXD1, HSPA8, UBE2D4, MMP16, NCS1, TTC21B, LMTK1, TBCEL, CD24, PPIL6,
XPC, NYNRIN, CLDN9, REM1, CFAP68, PPP1R17, NPPA, HIC1, REEP2, PPARGC1B, RAVER2, TRAT1, COL15A1, PHF13, TMLHE, CACNA1S, COLGALT2, FNDC3A, IKZF4, PAPOLB, DCLK1, HYAL2, OR10C1, CPNE2, SLC12A5,
VHL, PAGE4, STC1, OCM2, CSN1S1, ERVMER34-1, NOVA2, PKLR, TMEM223, TMEM35A, GDAP1L1, ASTN2, EPB41L5, EVC, MYH15, VASH2, AMHR2, DGKE, GABRA3, BACH2, OPRM1, PCDH8, SETD5, FOXE1, TACR3,
TLL2, PPEF2, NOD1, TYW1, TAS2R10, WDR83OS, OR7A5, IL36RN, SLC22A14, CA14, IFT22, SNRNP200, CTAGE1, CSRNP3, GPR50, PYGO1, IFNA13, ZNF623, PCDHGA11, ZNF84, BSN, ROM1, KEAP1, ABCA1, EIF3K,
ATP2B3, OSR2, CLDN14, SLCO1C1, JAKMIP2, KCNJ15, RIPPLY3, YIF1B, GPR4, PLP1, FBXO40, PCDHA6, SLC35F6, GNG13, NAPG, GNRH1, MYBPH, CD209, PTGIR, LEF1, GPR37L1, DLK2, NTRK2, ADCY8, MASP1,
MATN3, LINC02854, INO80D, NMBR, PKD2L2, GPR68, CABIN1, MRPL18, MPZL2, PHKA1, ZBTB5, TLL1, EIF1B, CH25H, EIF4A3, HECW1, RB1, TDRD1, MPHOSPH10, SCN7A, POU6F2, RWDD1, ENTREP1, FLT4, MDH2,
AKAP6, GGT5, ZC2HC1A, UBASH3A, OXCT1, MTMR7, PLCB2, DSCAM, RAMP2, KIR2DL5A, SPAM1, SLAMF1, OAS2, COL1A2, LIMD2, TRPC5, OR7A17, MYZAP, TCTA, MT1F, RDH8, FUT5, VDAC2, NSUN7, MTNR1A,
GALR1, STAP1, ACAD10, DCAF4, ZFP37, TRPV5, UNC5C, PRDM8, TRPS1, SLC35F5, IL2, PELO, FBXW10B, SPARCL1, TUBA3C, DGKA, PCDH11X, COPZ2, NCR3, ZDHHC24, EPB41, PGR, TEF, IFNA1, SELPLG,
FBN2, MON2, AFF2, AQP4, CTNND2, SORBS3, CNKSR3, KSR1, TET3, PLPPR4, IL5RA, EDDM3A, SOX18, OR2S2, LAMB4, MYBL2, FKBP6, ADAMTS20, ATP1B4, CCDC144A, IL26, HAPLN2, PRKCE, MYO15A, ZNF280A,
SRD5A2, MSTN, KLF8, CDC37L1, PCDHGA10, SPAG6, ZNF585B, FCER2, PDZRN4, CHRNA2, SLCO5A1, SC5D, ARL17B, CCR3, UCP3, FPGT-TNNI3K, KCNS1, UBE2NL, CHN1, S100B, TP53BP1, SPART, CCL24, AIG1, DNAH3,
DNAH17, SLC6A20, TAS2R9, AVIL, IQSEC3, CYP2C19, HPGDS, NT5E, RNF122, GSTZ1, DRC11, SLC5A7, ACVRL1, RASL10A, EGFL7, ALOXE3, GARRE1, NRTN, GRIK5, CEP41, TRIM13, KRTAP9-9, DEPTOR, MAP4K2, OR10H2,
ANKRD34C, ABITRAM, ACYP2, INHBB, U2AF2, ANKS1B, OR10H3, TNS1, UTY, CHRNB4, ZNF254, IRGC, ALOX15, SCAMP2, ATXN3L, SPOCK2, DCC, ATP5PO, SBSPON, SH3BP1, LARP7, TSHZ2, FRRS1L, ZIC1, NXF2B,
AVPR1A, LRRTM2, PTPN6, GPR27, PSPN, CBL, RPL8, ACRV1, ULBP1, GCM1, NACA2, PCDHB1, GFER, SLC6A16, BORCS8, POLR2K, GABRB1, PRLR, JAK1, DBNDD1, SLC28A1, ZNF80, UCP1, KPNA5, EXO5,
PSG11, PTTG2, RIN3, APBB1, PDE5A, EDN2, SLC66A3, OBSCN, SEZ6L, INA, STAC, ENPEP, PCDHB8, ZNF3, GABRA6, ST18, CCDC85B, BARX2, OR7E24, NECTIN1, IL24, TP63, DOC2B, FSHR, PNOC,
LHFPL6, GRIA4, PROSER1, ZNF480, LOC100996750, PCP4, EMILIN2, GPX5, ZNF592, SST, TNF, ELOA2, MAP1B, SGCA, ZNF185, SVEP1, AQP6, FOXE3, PRR15L, BMP3, HOXB3, MCF2, FAM135A, KLK15, POU1F1

Decreased expression (296):
ITFG1, FASTKD5, COG2, FBXL12, CAB39, LOC124907782, ZW10, TOMM34, RPIA, YTHDF1, NT5DC2, GTPBP8, TLR4, DYNLT3, ACOT9, C2CD5, ZDHHC6, USP6NL, SLC25A13, PPP2R5E, TM9SF3, SLC35F2, AKAP8, TCFL5, DSG2,
ST6GALNAC2, ABCF3, SLC7A5, MTA1, PGAM4, DUSP6, THAP11, HSD17B10, ANKRD10, TSEN2, NCK1, ABL1, PDLIM1, CRYZ, UBE3C, IARS2, PLEKHJ1, TARBP1, HERPUD1, MAPK13, CDC25B, PPP2R3C, MRPS2, TLCD3A, TNFRSF21,
ARID5B, ANXA5, TMEM109, CD58, TRIB1, CHMP4B, ITGB1BP1, CCNB1, PRKCD, TM9SF2, SUV39H1, DNAJA3, LGMN, TSKU, BMP2, TRAPPC3, MTFR1, GNA11, PKIG, GABARAPL2, FOS, GALNT1, SYNE2, PMM2, HEATR3,
HEATR1, ATP6V0B, EDEM1, YME1L1, CDKN2A, FUBP3, GDPD5, PSMB8, CEBPB, MCTP1, JMJD6, FABP5, PSMB9, CNDP2, CST3, TLE1, TMEM50A, FAR2, NELFB, XPO7, AGA, RPF1, PDZD2, MAP2K5, RTF2,
DVL1, MCAT, HIF1A, BLMH, CNOT7, MFSD1, TTC38, NACC2, ENTPD6, RPS6KC1, JUN, LYPLA1, GTPBP2, NUBPL, DUSP14, PCTP, RAP1GAP2, KIF14, G3BP1, SERINC3, PPDPF, PALB2, MARCKS, HDHD5, SMC5,
DNAJC15, DSN1, ERC2, VDAC1, RNF170, CERK, SFXN3, NME3, VILL, PSME2, FAT1, SLC26A2, POLR2B, CREBL2, AVPI1, NQO2, CIAPIN1, TTC13, BBX, DPH2, CHIC2, BABAM1, TOR1A, DPYSL2, CEACAM5,
CLPX, KANSL1, BCS1L, ADORA2B, RWDD3, ZNF562, GOLPH3L, FIS1, UVRAG, RGS2, PWWP3A, NDUFS7, EXTL2, AURKA, LDHD, GATA6, DCK, HEXB, MRGBP, PARP1, TSPO, STAT1, PTER, CYBB, COX15,
PIK3R4, UPF2, CSNK1G2, GET3, PSMA5, ADSS2, EPHA2, GADD45B, IDH1, KIF16B, RPN1, PRKCZ, KLF4, NCAPG2, SLC25A24, PRPSAP1, CENPT, FARS2, NTHL1, GID8, HYOU1, BCL10, SPRY2, MAFF, ERBB2,
UGDH, VAV3, RECQL, TTLL12, NSMCE4A, MED27, SLC2A6, NEK4, TIMM44, NAE1, GZMA, NR2F6, POLA1, LTBR, S100A13, CRELD2, POLE2, TTC27, BARD1, FRAT2, TWNK, RAP2A, MMP24-AS1-EDEM2, FBXO28, FAM50A,
C1RL, GPATCH2, PUS7, SLC25A17, TRIP10, RNF220, RLF, INTS13, GLRX2, MRPL34, RBM15, CARS2, LAS1L, S100A10, TBCCD1, LDAF1, ARL6IP5, DDOST, FBXO7, FARP2, SDC4, FGL2, SLC38A10, ACY1, MEAF6,
CHD1L, PARG, PPP1R26, ATP9A, MOSPD1, SCO2, NECTIN2, DRAP1, EFHD2, YARS2, DDA1, RANGAP1, WAC, PHF2, RRP15, URB2, ANAPC2, NUDT19, VPS37C, ARL14, RHOC, ETFDH, CKLF-CMTM1, FIRRM, DERA,
YRDC, SHTN1, S100A9, ABI1, VPS13A, ICE1, DDX47, CSF2RB, SOCS6, ARGLU1, YPEL1, BYSL, AGAP1, ARHGAP12, FNDC3B, ACBD3, CENPE, ABCC10, MUTYH, PIP5K1B, ZNF518A
